Gene set: CPC006 HT115 6H-px12-30.0
Species: Homo sapiens
Database: Enrichr library LINCS L1000 Chem Pert
Set type: genes differentially expressed after treatment with a drug or compound
Resource: https://clue.io/

Up-regulated or higher (117):
- NR3C1 (nuclear receptor subfamily 3 group C member 1)
- PATJ (PATJ crumbs cell polarity complex component)
- GNAT1 (G protein subunit alpha transducin 1)
- HNF4A (hepatocyte nuclear factor 4 alpha)
- IDH3A (isocitrate dehydrogenase (NAD(+)) 3 catalytic subunit alpha)
- ITGA4 (integrin subunit alpha 4)
- HTR5A (5-hydroxytryptamine receptor 5A)
- AOX1 (aldehyde oxidase 1)
- ZNF787 (zinc finger protein 787)
- PDS5A (PDS5 cohesin associated factor A)
- LIMCH1 (LIM and calponin homology domains 1)
- PRPF18 (pre-mRNA processing factor 18)
- HS3ST3A1 (heparan sulfate-glucosamine 3-sulfotransferase 3A1)
- HSPA13 (heat shock protein family A (Hsp70) member 13)
- TJAP1 (tight junction associated protein 1)
- DMD (dystrophin)
- ENTPD4 (ectonucleoside triphosphate diphosphohydrolase 4)
- ITGA2 (integrin subunit alpha 2)
- G6PC2 (glucose-6-phosphatase catalytic subunit 2)
- SYNGR3 (synaptogyrin 3)
- PGAM1 (phosphoglycerate mutase 1)
- IGHM (immunoglobulin heavy constant mu)
- DNMT1 (DNA methyltransferase 1)
- ZNRF4 (zinc and ring finger 4)
- DTNA (dystrobrevin alpha)
- DLEC1 (DLEC1 cilia and flagella associated protein)
- MVB12B (multivesicular body subunit 12B)
- BEX4 (brain expressed X-linked 4)
- ADRA2B (adrenoceptor alpha 2B)
- KATNA1 (katanin catalytic subunit A1)
- PTPN21 (protein tyrosine phosphatase non-receptor type 21)
- ACD (ACD shelterin complex subunit and telomerase recruitment factor)
- ATN1 (atrophin 1)
- AKIRIN2-AS1
- LGALS8 (galectin 8)
- HMGA2 (high mobility group AT-hook 2)
- AASS (aminoadipate-semialdehyde synthase)
- ATP5F1D (ATP synthase F1 subunit delta)
- PLPBP (pyridoxal phosphate binding protein)
- MPP3 (MAGUK p55 scaffold protein 3)
- COPS8 (COP9 signalosome subunit 8)
- ZRSR2 (zinc finger CCCH-type, RNA binding motif and serine/arginine rich 2)
- FGFR4 (fibroblast growth factor receptor 4)
- IFT122 (intraflagellar transport 122)
- RPAP1 (RNA polymerase II associated protein 1)
- HNRNPDL (heterogeneous nuclear ribonucleoprotein D like)
- HSPG2 (heparan sulfate proteoglycan 2)
- GJB3 (gap junction protein beta 3)
- CCNB2 (cyclin B2)
- NUDT7 (nudix hydrolase 7)
- KCND3 (potassium voltage-gated channel subfamily D member 3)
- BMP7 (bone morphogenetic protein 7)
- TRIM44 (TRIM family member 44)
- SPAG7 (sperm associated antigen 7)
- MEAK7 (MTOR associated protein MEAK7)
- POU3F2 (POU class 3 homeobox 2)
- ATP2B3 (ATPase plasma membrane Ca2+ transporting 3)
- ZNHIT2 (zinc finger HIT-type containing 2)
- NABP1 (nucleic acid binding protein 1)
- HAVCR1 (hepatitis A virus cellular receptor 1)
- SFRP1 (secreted frizzled related protein 1)
- ANKRA2 (ankyrin repeat family A member 2)
- MTCL1 (microtubule crosslinking factor 1)
- B3GNT1
- COCH (cochlin)
- ZSCAN16 (zinc finger and SCAN domain containing 16)
- ZSCAN12 (zinc finger and SCAN domain containing 12)
- LOC100170939
- ALPG (alkaline phosphatase, germ cell)
- MRPL24 (mitochondrial ribosomal protein L24)
- KBTBD2 (kelch repeat and BTB domain containing 2)
- ITGB5 (integrin subunit beta 5)
- KRT31 (keratin 31)
- CGA (glycoprotein hormones, alpha polypeptide)
- TIMP3 (TIMP metallopeptidase inhibitor 3)
- PKP3 (plakophilin 3)
- LAX1 (lymphocyte transmembrane adaptor 1)
- PPP1R7 (protein phosphatase 1 regulatory subunit 7)
- P2RY2 (purinergic receptor P2Y2)
- ZNF79 (zinc finger protein 79)
- KIAA0319 (KIAA0319)
- NPAS1 (neuronal PAS domain protein 1)
- TBX10 (T-box transcription factor 10)
- MAP4K5 (mitogen-activated protein kinase kinase kinase kinase 5)
- RELB (RELB proto-oncogene, NF-kB subunit)
- ZNF365 (zinc finger protein 365)
- ATG13 (autophagy related 13)
- DOCK6 (dedicator of cytokinesis 6)
- ARHGEF3 (Rho guanine nucleotide exchange factor 3)
- ZNF783 (zinc finger protein 783)
- SIGLEC8 (sialic acid binding Ig like lectin 8)
- KCNK7 (potassium two pore domain channel subfamily K member 7)
- KDM3A (lysine demethylase 3A)
- IGHA1 (immunoglobulin heavy constant alpha 1)
- TDRD3 (tudor domain containing 3)
- MARS1 (methionyl-tRNA synthetase 1)
- JAG2 (jagged canonical Notch ligand 2)
- ERAP1 (endoplasmic reticulum aminopeptidase 1)
- SLC25A13 (solute carrier family 25 member 13)
- HACL2 (2-hydroxyacyl-CoA lyase 2)
- METTL4 (methyltransferase 4, N6-adenosine)
- PUDP (pseudouridine 5'-phosphatase)
- CMAS (cytidine monophosphate N-acetylneuraminic acid synthetase)
- ZNHIT6 (zinc finger HIT-type containing 6)
- TCP11L1 (t-complex 11 like 1)
- FBXO9 (F-box protein 9)
- AMPH (amphiphysin)
- CUL4B (cullin 4B)
- PLEKHH3 (pleckstrin homology, MyTH4 and FERM domain containing H3)
- CYBB (cytochrome b-245 beta chain)
- PLP2 (proteolipid protein 2)
- DYNC1LI1 (dynein cytoplasmic 1 light intermediate chain 1)
- AKR1A1 (aldo-keto reductase family 1 member A1)
- HMBS (hydroxymethylbilane synthase)
- DSN1 (DSN1 component of MIS12 kinetochore complex)
- ZNHIT3 (zinc finger HIT-type containing 3)
- ZNF93 (zinc finger protein 93)

Down-regulated or lower (57):
AAGAB, ABCC6, ABCF3, ABHD2, ACTL7A, ADD3, ADK, ADRA1A, AGK, AHNAK, AKR1C1, APEH, AQP1, ARHGAP35, ARHGEF40, ARPP19, ASF1B, ASGR2, ATXN7L1, BECN1, CACNB1, CCL4, CCL5, CD207, CDT1,
CIB2, CIRBP, CNNM3, COMT, COPE, COPS8, CPNE6, CRB1, CSNK1A1, DAXX, DHX38, EHMT1, EMC7, EPB41L1, EYA2, FAM163A, FZD8, GATA3, GPD2, GREM2, HOXA11, IKBKB, IL16, ITGA2B, KIF1B,
KYAT3, NRIP1, PHKB, PRKACA, RAB4A, STAT5B, UBE2L6
